# BRD-K36798110

Organism: Homo sapiens
Source: Harmonizome dataset LINCS L1000 CMAP Chemical Perturbation Consensus Signatures
Set type: small molecule perturbation
Association: gene-small molecule associations by differential expression of gene following small molecule perturbation
Measurement: gene expression by L1000 assay

Increased expression (178):
TRIO, SLC39A8, DPH2, SPRY1, CHST2, IGF1R, SETBP1, ITPR3, P2RX4, SFTPB, LY75, CLIP1, TRIM44, EXOC2, S100A6, MYOF, VIM, TMEM131, LRRK1, MACF1, PLPP2, ITGA4, SEC14L1, TLE1, PGGHG,
INTS9, MUC1, TRAF3IP2, SMC3, CAPN2, PTGER2, PRDM5, RTN4, SLC20A1, SLC29A2, SLC12A8, TENM4, WFDC2, SEPTIN9, PPARG, SKAP1, NDNF, TNIP2, KIF13B, NOLC1, LAMC1, ANKS1A, SRPK1, PLCE1, TAP2,
OR2F1, NOP14, LAMA3, PXN, ZMYND8, PAM, TEC, KTN1, BBS1, MMP7, STAT5A, DUSP5, SLC2A6, CHRDL1, NT5E, MFHAS1, SKIC3, FHL2, SCARF1, TCFL5, PLCB4, PDGFRB, TFPI, CLCN6, ADORA2B,
FLOT1, ATXN8OS, ACTB, FOSL1, AHCYL1, ERAP2, SMAGP, ERAP1, ITGA3, SFTPA2, KRT18, NFKB1, DOCK9, ACSM3, SZT2, CELF2, GUCY1A2, FOLR1, SLC75A1, ECPAS, MAP3K8, LXN, NELFA, FTSJ1, TMEM43,
ATXN2, RAI14, C2orf68, SMURF1, HK1, SPATS2L, TBX6, CDC42BPA, PFKP, PIGG, KCNJ2, PGM1, RPAP1, CD47, TMEM109, LRRC32, PABPC1, MSH2, HOXB5, C3, ARID1A, TMEM212, FNDC3B, BICC1, BCL3,
ARAP3, RALBP1, MTCL1, RSF1, BHLHE40, ATM, NAA15, ST6GAL1, PAPPA2, AHNAK, TTC28, AKR1C3, SLC39A2, SYNE3, SLAMF1, IQSEC3, PLOD3, CRIM1, CUL4A, FLII, SRRM2, AXL, DNAJC13, SPG11, CST1,
PELI2, TNS3, CLASRP, IRF1, SLCO2A1, ORAI3, CYTIP, DENND4A, SLC22A5, IL20RA, RUNX1T1, IMPA2, RSAD1, STX18, RNF44, TGOLN2, ENAH, MSN, GTPBP4, IGF2R, PRKCQ, LAPTM4B, MYH10, ANK1, MYO10,
KAT7, IRAK1, TMC6

Decreased expression (221):
PEPD, CENPA, SPC25, CEBPA, PAX3, LANCL2, POLR2D, GID8, KIF18A, EXO1, SDHAF1, HUS1, H1-3, CDCA3, NUDT1, ASIP, TRAIP, ZNF16, DSCC1, ATXN7L3B, SNX11, SCNM1, ABCG5, DCXR, NCAPG,
NCAPH2, ZSCAN12, EMC9, CENPM, ABHD10, SKA1, ASGR2, RIBC2, NDUFB8, CIRBP, BLM, WDR25, P2RX2, GFRA2, GPATCH1, CDC25C, MRPL35, FAABTP, RWDD2A, PPP1R2C, ARL6IP1, CDC6, SIVA1, BNIP1, CEBPG,
CBX8, ANGPT4, OSBPL8, TLX3, PCSK1N, TARBP2, EIF5A2, TYROBP, REG1A, CA5A, DEFB126, RPS9, HOXB13, RAD51AP1, CYP20A1, DRG1, GTF2A1, ASNSD1, MOCS2, RAD51, GRB2, ZBTB48, EIF4A1, DCLRE1B, ATAD5,
POLR3F, PITX3, KIF22, MXD3, REG1B, SMARCD2, NKX3-2, FBXO5, THAP3, ODC1, CENPN, PIAS2, NDUFA9, ACOT7, RECQL4, SIKE1, FKBP14, LINC01587, TMEM106C, CREB3, CCK, KLHL11, RFC2, GRM2, OXSM,
COX6A2, ONECUT1, VIPR2, PKMYT1, NSL1, NDC1, ATXN7L1, MGAT1, POLR2F, MYBL2, GFUS, RBMXL2, CTAG2, GCHFR, MT3, MBD3, H1-5, GTSE1, CMC2, NKX2-8, CPVL, INTS15, TAOK2, SDS, GNAI2,
CGGBP1, TRNAU1AP, UTP6, PARPBP, RANBP6, CITED1, ALDOB, TUBB4A, DNMT3L, PSPN, E2F1, CKAP2, NCOA4, RBFOX1, MYBPC3, BFSP2, NCAPH, TXN2, ATP2B3, GTF2E1, UFD1, NEUROG3, CCDC88A, CPN2, MAGEB2,
MTMR12, TCEAL2, SCN2A, PRKAB2, MAP3K10, CENPBD2P, EXOSC9, GUK1, TMEM38B, BRINP3, SPATS2, MIS12, KLK15, BCAP29, H1-1, CEP97, NUP58, TMEM168, KCNK2, ORC6, SSX2IP, RNF7, PLK4, PPP2R3C, FANCC,
NSUN3, BBS10, DYRK4, LIN7B, COPE, H1-4, POP7, SULT4A1, GCAT, KIF15, ARR3, MIS18A, ATG12, SPAG11B, SYK, RPUSD2, DTYMK, KITLG, SEMA6C, ECEL1, POLB, NUDT15, CRYAA, TRIM15, SRSF3,
ASIC2, S100A5, TSLIG2, FAM162A, LEMD3, OAZ2, GNMT, FOXB1, AKIRIN1, MRPS11, ELSPBP1, FNDC4, CADM1, FAM120C, CYP2C18, LIN7C, RANGAP1, AURKB, MYL1, INTS7, ERO1B
